Organism: Mus musculus
Source: PROGENy, top 500 responsive genes
Method: consensus signature learned from many pathway perturbation experiments; genes are ordered by significance

Genes that rise when the pathway is active (198):
- Phlda2: weight 3.51
- Dusp6: weight 12.63
- Phlda1: weight 6.62
- Dusp4: weight 6.97
- Epha2: weight 5.41
- Has3: weight 2.92
- Fosl1: weight 7.65
- Bzw1: weight 2.75
- Egr4: weight 2.95
- Myo1a: weight 0.99
- Adora1: weight 1.27
- Trib1 (tribbles pseudokinase 1): weight 3.92
- Plek2: weight 3.44
- Cbarp: weight 0.98
- Mdfi: weight 1.16
- Aen: weight 2.99
- Pwp2: weight 1.17
- Xrcc3: weight 1.49
- Spata2l: weight 1.76
- Slc45a3: weight 1.90
- Trh (thyrotropin releasing hormone): weight 0.77
- Tubb4b: weight 4.08
- Hmox2 (heme oxygenase 2): weight 1.72
- Odc1: weight 4.68
- Dcaf13: weight 1.43
- Cfl1: weight 1.33
- Gpr75: weight 1.04
- Sh2d5: weight 2.43
- Egr3: weight 6.27
- Tomm34: weight 1.81
- Relt: weight 2.29
- Gal: weight 2.16
- Cd160: weight 0.76
- Lipg: weight 3.61
- Stx1a: weight 1.70
- Usp36: weight 1.59
- Aloxe3: weight 1.87
- Slc20a1 (solute carrier family 20, member 1): weight 5.15
- Sec14l2: weight 1.38
- Ier2: weight 4.09
- Mmp1a: weight 7.65
- Tubb6: weight 3.15
- Krt6a: weight 2.63
- Lrrc8e: weight 0.95
- Map3k14: weight 1.98
- Yrdc: weight 2.93
- Klf2: weight 1.74
- Areg: weight 3.89
- Idi2: weight 1.13
- Qsox2: weight 1.84
- Xdh: weight 1.90
- Ier5: weight 3.67
- Lrp8: weight 3.66
- Fgfbp1: weight 2.87
- Tubb3: weight 3.25
- Arid3b: weight 1.49
- Gprin1: weight 1.27
- Upp1: weight 3.73
- Tmem200a: weight 4.07
- Nip7: weight 3.01
- Ccnd1: weight 4.80
- Ccdc86: weight 2.83
- Clcf1: weight 2.61
- Gtpbp4: weight 2.60
- Tnfrsf12a: weight 4.47
- Itpka: weight 1.18
- Lyar: weight 5.09
- Itga2: weight 4.51
- Mall: weight 3.14
- Amd1: weight 2.59
- Amd2: weight 2.59
- Spred2: weight 1.97
- Arpc5l: weight 1.89
- Spry4: weight 6.43
- Tut1: weight 1.10
- Top1: weight 2.83
- Gem: weight 4.90
- Tubb2a: weight 3.73
- Tubb2b: weight 3.73
- F2rl1: weight 3.60
- Coro1c: weight 1.85
- Gjb3 (gap junction protein, beta 3): weight 1.31
- St3gal1: weight 2.19
- Zfp593: weight 1.86
- Stmn3: weight 1.26
- Actb: weight 2.11
- Nab2 (Ngfi-A binding protein 2): weight 1.75
- Ccdc27: weight 0.93
- Rrp1: weight 1.07
- Soat2: weight 0.77
- Ddx21: weight 3.44
- Klf10: weight 3.98
- Eif4e: weight 1.38
- Plaur: weight 3.47
- Tspo2: weight 0.67
- Tubg1: weight 2.75
- Lrrc59: weight 1.68
- Ankrd53: weight 0.70
- Tmt1b: weight 3.10
- S100a16: weight 3.98
- Arc: weight 2.66
- B3gnt3: weight 1.09
- Itga6: weight 2.36
- Gale: weight 1.13
- Surf2: weight 1.30
- Sphk1: weight 3.26
- Afap1l1: weight 1.79
- Gnb1l: weight 0.68
- Spry2: weight 5.37
- Nalf2: weight 0.84
- Jmjd4: weight 0.87
- Wfdc8: weight 0.64
- Slco4a1: weight 2.60
- Fjx1: weight 2.51
- Vcl: weight 1.21
- Tuba1b: weight 2.63
- Tuba1a: weight 2.63
- Egr2: weight 4.96
- Polr1g: weight 2.17
- Sox14: weight 0.72
- Sfn: weight 2.09
- Ptrh2 (peptidyl-tRNA hydrolase 2): weight 1.61
- Nf2: weight 1.06
- Dusp7: weight 1.88
- Thsd4: weight 0.99
- Tagln3: weight 1.42
- Trmt6: weight 3.31
- Ripor3: weight 1.51
- Cnbd2: weight 0.67
- Hbegf: weight 2.79
- Ctps1: weight 3.73
- Snrpb: weight 1.93
- Grpel1: weight 1.97
- Slc29a2 (solute carrier family 29 (nucleoside transporters), member 2): weight 0.75
- Akirin1: weight 1.78
- Clmp: weight 3.01
- Lypd5: weight 1.29
- Asb6: weight 1.01
- Map7d3: weight 0.81
- Egr1: weight 6.31
- Zpr1: weight 1.54
- Fxyd4: weight 0.98
- Il1rl1: weight 1.42
- Myh3: weight 0.91
- Tfap2d (transcription factor AP-2, delta): weight 0.92
- Pprc1: weight 2.39
- Mapre1: weight 1.32
- Maff: weight 4.67
- Slc25a19 (solute carrier family 25 (mitochondrial thiamine pyrophosphate carrier), member 19): weight 3.01
- Prss55: weight 0.80
- Zyx: weight 2.51
- Coro1a: weight 1.86
- Fhod1: weight 1.63
- Srm: weight 2.70
- Pfdn2: weight 2.21
- Ppif: weight 2.85
- Entr1: weight 1.10
- Cbfb: weight 1.72
- Hars1: weight 1.37
- Entpd6: weight 0.94
- Tmem259 (transmembrane protein 259): weight 0.72
- Spred1: weight 4.18
- Tomm40: weight 1.79
- Mtfp1: weight 2.78
- Gpat3: weight 6.40
- Angptl3: weight 0.52
- Gnl2: weight 1.91
- Errfi1: weight 7.92
- Sh3kbp1: weight 2.46
- Adrm1: weight 1.62
- Lrrc8c: weight 2.05
- Sema4b: weight 4.28
- Sprr1a (small proline-rich protein 1A): weight 3.10
- Kpna2: weight 2.50
- Sack1g: weight 1.84
- Cntn5 (contactin 5): weight 0.56
- Ezr (ezrin): weight 1.51
- Spag1: weight 2.27
- Slc35f2: weight 1.95
- Serpinb8: weight 1.59
- Gjb2: weight 5.12
- Muc19: weight 0.78
- Spag8 (sperm associated antigen 8): weight 0.89
- Tff1: weight 1.27
- Enc1: weight 2.83
- Tsr1: weight 1.41
- Spaca4: weight 0.78
- Rrp12: weight 0.68
- Trmt61a (tRNA methyltransferase 61A): weight 0.74
- S100a5: weight 0.71
- Pdlim7: weight 1.20
- E2f4: weight 0.85
- Pycr3: weight 1.47
- Mybbp1a: weight 1.70
- Paqr5: weight 1.75
- Zfp365: weight 1.12
- Lat2: weight 0.77
- Dpep3 (dipeptidase 3): weight 0.77

Genes that fall when the pathway is active (302):
- Lztfl1: weight -1.87
- Cript: weight -2.04
- Mccc1: weight -2.17
- Vav3: weight -3.39
- Senp7 (SUMO1/sentrin specific peptidase 7): weight -2.11
- Pot1a: weight -1.83
- Atg2b: weight -1.65
- Nr1d2 (nuclear receptor subfamily 1, group D, member 2): weight -3.08
- Larp7 (La ribonucleoprotein 7, transcriptional regulator): weight -0.92
- Kiaa1522: weight -2.51
- Rabgap1 (RAB GTPase activating protein 1): weight -1.27
- Syf2 (SYF2 homolog, RNA splicing factor (S. cerevisiae)): weight -1.41
- Marf1: weight -2.30
- Retreg3: weight -2.12
- Atxn3: weight -1.27
- Etfdh: weight -1.67
- Nbr1: weight -2.00
- Elf2: weight -1.34
- Cldn8: weight -2.02
- Rnf146: weight -2.17
- Eapp: weight -2.24
- Bsdc1: weight -1.27
- Rab33b: weight -1.78
- Mbtps1: weight -1.41
- Klhdc2: weight -3.59
- Dync2li1: weight -1.43
- Wdr19: weight -1.49
- Tmem59: weight -1.86
- Cept1: weight -0.99
- Ajuba: weight -3.19
- Mmut: weight -1.69
- Zfp451 (zinc finger protein 451): weight -1.06
- Gramd1c (GRAM domain containing 1C): weight -2.80
- Carf: weight -1.60
- Pnisr: weight -1.60
- Ttc33: weight -1.38
- Anapc16: weight -1.82
- Foxn3 (forkhead box N3): weight -1.68
- Pex1: weight -1.66
- Abhd18 (abhydrolase domain containing 18): weight -1.27
- Npnt: weight -1.87
- Suds3 (suppressor of defective silencing 3 homolog (S. cerevisiae)): weight -2.20
- Gabarapl1: weight -2.96
- Cdkn1b (cyclin dependent kinase inhibitor 1B): weight -3.27
- Creg1: weight -2.11
- Zbtb3: weight -1.42
- Hoxc6: weight -2.43
- Znhit3: weight -1.30
- Zfp2: weight -1.12
- Cdipt: weight -1.67
- Ift80 (intraflagellar transport 80): weight -2.01
- Ccdc6: weight -1.72
- Cep68 (centrosomal protein 68): weight -1.67
- Jrkl: weight -1.00
- Rab11fip4 (RAB11 family interacting protein 4 (class II)): weight -1.05
- Klhl24: weight -3.63
- Ift74: weight -1.67
- Trim23: weight -1.70
- Bicral: weight -2.02
- Mrps14: weight -1.30
- Retreg2: weight -1.68
- Atg14: weight -2.36
- Stx19: weight -1.58
- Scpep1: weight -1.58
- Oard1: weight -1.74
- Cep57: weight -1.85
- Slc16a4: weight -3.15
- Enpp5 (ectonucleotide pyrophosphatase/phosphodiesterase 5): weight -2.42
- Pin4: weight -0.91
- Grhl2: weight -1.41
- Kif16b: weight -1.36
- Rtn3: weight -1.49
- Tsc1: weight -1.48
- Hadhb (hydroxyacyl-CoA dehydrogenase trifunctional multienzyme complex subunit beta): weight -1.64
- Arid4a: weight -2.16
- Gnpat: weight -1.06
- Cdkl3: weight -0.81
- Cln3: weight -1.42
- Rab5b: weight -1.77
- Mat2b: weight -1.19
- Kdm3b (KDM3B lysine (K)-specific demethylase 3B): weight -1.36
- Cbr4: weight -1.60
- Pbx1: weight -2.54
- Tdrd1: weight -0.93
- Papolg: weight -1.12
- Fbxl4 (F-box and leucine-rich repeat protein 4): weight -1.66
- Sgsm3: weight -0.90
- Pik3ip1: weight -1.95
- Abca5: weight -1.81
- Paip2b: weight -1.43
- Gm5617: weight -1.75
- Pnpla6: weight -1.44
- Selenbp1: weight -2.89
- Efcab7: weight -3.61
- Cryzl1: weight -1.19
- Ppwd1: weight -1.16
- Ube4b (ubiquitination factor E4B): weight -1.41
- Coq5: weight -2.35
- Aftph: weight -1.31
- Ech1: weight -1.76
- Slc35a1: weight -1.83
- Med28: weight -0.87
- Ift46: weight -1.09
- Cdk19: weight -1.59
- Tbc1d9: weight -1.54
- Prss16: weight -1.39
- Fmo5: weight -1.25
- Ift20: weight -1.76
- Nupr1: weight -4.32
- Nmrk1: weight -1.60
- Ubr2: weight -0.91
- Zbtb5: weight -1.43
- Ermap: weight -1.60
- Cyp4b1: weight -1.92
- Vma22: weight -2.39
- Fbxo3: weight -1.08
- Rnf38: weight -1.44
- Nck1: weight -1.12
- Pus10 (pseudouridylate synthase 10): weight -1.98
- Wdr48: weight -1.14
- Lamtor3: weight -1.39
- Snx2: weight -1.18
- Spop: weight -1.26
- Rnf20: weight -2.24
- Pals1: weight -1.56
- Lyrm9 (LYR motif containing 9): weight -1.31
- Oscp1 (organic solute carrier partner 1): weight -1.99
- Zfp46: weight -2.68
- Pex11a: weight -1.47
- Tmem254: weight -1.15
- Mid1: weight -1.73
- Fut9 (fucosyltransferase 9): weight -0.71
- Catsperb: weight -0.85
- Sat2: weight -2.55
- Ypel1: weight -1.65
- S100pbp: weight -1.29
- Samtor: weight -3.93
- Eif2ak1 (eukaryotic translation initiation factor 2 alpha kinase 1): weight -1.24
- Pou2f3: weight -0.78
- Ovol2: weight -0.99
- Baz2b: weight -2.59
- Spsb2: weight -2.87
- Gabpa: weight -0.98
- Snx27: weight -0.95
- Tmem19: weight -1.30
- St13: weight -1.35
- Dennd4c: weight -1.23
- Pan2: weight -1.67
- Atf2: weight -1.09
- Brd3: weight -1.12
- Mphosph8 (M-phase phosphoprotein 8): weight -1.14
- Gatad1 (GATA zinc finger domain containing 1): weight -1.08
- Pou2af3: weight -2.70
- Spg11: weight -1.05
- Kansl1l: weight -1.25
- Atrn: weight -1.26
- Clk4: weight -1.45
- Prdx5 (peroxiredoxin 5): weight -2.08
- Slc35b3: weight -1.75
- Tmem230: weight -1.37
- Smarcal1: weight -1.05
- Stx8: weight -0.80
- Saysd1: weight -0.61
- Slc35a5: weight -2.00
- Coa5: weight -2.22
- Mterf4: weight -0.93
- Gpx8: weight -3.10
- Pmpcb: weight -0.86
- Rhov: weight -2.31
- Dhx40: weight -2.01
- Ncoa2: weight -1.26
- Zscan26: weight -1.42
- Fxyd3: weight -2.59
- Cox15: weight -1.02
- Mgmt: weight -1.06
- Tbc1d8b: weight -1.33
- Smpdl3a: weight -1.87
- Vps13c: weight -1.18
- Foxo3: weight -1.87
- Crbn (cereblon): weight -2.13
- Pigp: weight -1.55
- Arfgef1 (ARF guanine nucleotide exchange factor 1): weight -1.28
- Lamp2: weight -1.69
- Phkb: weight -1.23
- Ralbp1: weight -0.93
- Ypel5: weight -3.21
- Papss1: weight -1.39
- Usp30 (ubiquitin specific peptidase 30): weight -2.29
- Fam234a: weight -1.74
- Tia1: weight -1.43
- Mta3 (metastasis associated 3): weight -1.44
- Fam149b: weight -1.01
- Bcl6: weight -2.33
- Fbxo9: weight -0.97
- Ing4 (inhibitor of growth family, member 4): weight -1.92
- Prrg2: weight -0.93
- Foxo6: weight -2.92
- Oma1: weight -2.79
- Cdc40 (cell division cycle 40): weight -1.10
- Keap1: weight -1.23
- Zkscan1: weight -1.78
- Cenpc1: weight -1.56
- Hsdl2: weight -1.12
- Ppox: weight -0.84
- Tmem167b (transmembrane protein 167B): weight -1.93
- Tmem242: weight -0.64
- Tbl1xr1: weight -1.28
- Rb1cc1: weight -1.89
- Higd2a: weight -1.20
- Bola1: weight -1.18
- Pcyox1: weight -2.27
- Castor2: weight -3.11
- Med20: weight -0.86
- Scrn3: weight -0.96
- Tbc1d17: weight -1.27
- Ptrhd1: weight -1.73
- Dram2: weight -2.02
- Mettl14: weight -1.39
- Cmc4: weight -1.14
- Dazap2: weight -0.99
- Crebzf: weight -0.69
- Ufl1: weight -1.03
- Tab2: weight -0.99
- Dnal4: weight -1.28
- Gns: weight -1.32
- Tmem263: weight -2.29
- Fpgt: weight -2.00
- Ik: weight -1.06
- Tnks: weight -0.74
- Atp8a1 (ATPase phospholipid transporting 8A1): weight -1.06
- Frat1: weight -2.17
- Frat2: weight -2.17
- Stox2: weight -1.44
- Vtcn1: weight -3.78
- Rbl2 (RB transcriptional corepressor like 2): weight -1.35
- Acadsb: weight -1.47
- Cep162 (centrosomal protein 162): weight -0.98
- Pcmtd1: weight -1.95
- Zbtb20: weight -1.63
- Srp14: weight -1.17
- Fam117a: weight -1.70
- Zfp184: weight -1.51
- Scyl3: weight -1.40
- Trim45: weight -1.01
- Gpx4: weight -1.63
- Hsdl1 (hydroxysteroid dehydrogenase like 1): weight -1.67
- Crebrf (CREB3 regulatory factor): weight -4.03
- Tmem135 (transmembrane protein 135): weight -1.15
- Micu1: weight -1.16
- Gabarap: weight -1.90
- Nudt12 (nudix hydrolase 12): weight -1.81
- Klhdc9: weight -1.47
- Dbt: weight -1.00
- Lamb2: weight -1.72
- Oser1: weight -1.64
- Appbp2: weight -1.42
- Fbxo34: weight -1.23
- Psap: weight -2.04
- Tm2d3: weight -1.15
- Wasf1: weight -1.35
- Sybu: weight -1.76
- Brd8: weight -1.06
- Fcf1: weight -0.84
- Tcf12: weight -0.89
- Ift172 (intraflagellar transport 172): weight -1.68
- Gstk1: weight -1.99
- Kdm5a: weight -1.06
- Dnase2a (deoxyribonuclease II alpha): weight -1.33
- Amz2 (archaelysin family metallopeptidase 2): weight -1.52
- Triqk: weight -1.54
- Tmc5: weight -1.19
- Prkaa1: weight -0.86
- Eif2d: weight -1.22
- Sirt2: weight -0.94
- Fank1: weight -2.20
- Pigv: weight -1.38
- Adcy9: weight -0.97
- Calcoco1: weight -2.02
- Ifnar1: weight -1.04
- Lrfn3: weight -1.10
- Dpy19l4: weight -1.10
- Gpbp1l1: weight -1.13
- Mcee (methylmalonyl CoA epimerase): weight -2.26
- Zmym4: weight -1.10
- Vps41: weight -1.47
- Lzts3: weight -1.19
- Tsg101: weight -1.13
- Ccdc90b: weight -1.00
- Ankmy2: weight -1.51
- Klhdc8b: weight -2.39
- Tom1l1: weight -0.92
- Epb41l4a: weight -1.07
- Nbea: weight -1.60
- Pcca: weight -0.67
- Bbs9: weight -0.85
- Zfp112: weight -1.67
- Dusp28: weight -1.49
- Kmt2e: weight -2.58
- Stau2: weight -0.90
- Pja2: weight -1.79
- Stag2: weight -1.33
- Aga: weight -1.18

Pathway: EGFR
